Gene list: CPC001 PC3 24H-t 98475-10.0
Species: Homo sapiens
Database: Enrichr library LINCS L1000 Chem Pert
Set type: genes differentially expressed after treatment with a drug or compound
Resource: https://clue.io/

Up-regulated or higher (25):
CLCN7 NOTCH1 EHMT1 CLTA GPR12 CASKIN2 BATF ADH5 CHRDL1 XPNPEP2 APOE HDC CR2 CRISP1 CA12 CACYBP COL1A1 CFAP45 ARHGAP28 IGHM EP400 GMNN AKR1C1 DSG2 SMC1A

Down-regulated or lower (4):
- CD320 (CD320 molecule)
- HHLA1 (HHLA1 neighbor of OC90)
- ANGPT2 (angiopoietin 2)
- DDX28 (DEAD-box helicase 28)
